Organism: Homo sapiens
Source: Harmonizome dataset NIBR DRUG-seq U2OS MoA Box Gene Expression Profiles
Set type: drug perturbation
Association: gene-drug perturbation associations by differential expression of gene following drug perturbation
Measurement: gene expression by RNA-seq

Increased expression (86):
FAU RPL38 RPS27 ROMO1 UBC RPL37 RPLP2 RPS21 C19orf33 RPS29 MT1E RPL28 COX6B1 S100A2 RPL31 MZT2B UQCR11 RPS15 TMSB10 PSMB6 DTYMK RPS19 UQCR10 RPS18 RPL35A
RPL37A ATP5F1E S100A9 COX6A1 PSMB3 RPSA RPS3 GADD45GIP1 MT2A RNF181 NAA38 RPL18A LAMTOR4 S100A6 RPL13A NME1 NDUFA11 UBA52 NDUFB11 MZT2A RPL41 LAGE3 POLR2G MYL12B NDUFA3
LGALS1 PAGE2B SSR4 ETFB POLR2F RPS5 YDJC UQCRQ SNRPD2 ELOB FTL NDUFB9 BOLA2B TOMM5 MRPL13 ATP5ME UBL5 GSTO1 ATOX1 NDUFA13 RPL19 HSPA8 PSMC3 MLF2 FKBP2
COX8A C12orf57 LRRC75A BLVRB RPL36 SNU13 RPS9 UPP1 RPL15 ATP5MF TMEM141

Decreased expression (41):
PPM1G, RPL11, ZNF740, UBAP2, MYL6, NONO, MAGED1, NFKBIA, POTEF, LRRC37B, MCM3, ATP6V0C, TARDBP, HNRNPD, PMEPA1, RAB43, KRT81, MMP2, DNAJC11, VPS72, ZSCAN29, ESYT1, TLN1, CDC20, STIP1,
RBPJ, SPG21, KPNB1, NOLC1, COL1A1, PHGDH, VAMP2, YBX1, SMTN, HNRNPA2B1, EIF3B, PPIB, CBX1, RXYLT1, NUTF2, CMTM3

Gene list: AC-31-AY35_10uM
Dose=10uM, 1,2-Ethanedione, 1,2-bis(4-chlorophenyl)-, Carboxylesterase Inhibitors targeting CES1, CES2, CES3, CES1P1, CES5A (Novartis, 18946)
Link: https://pubchem.ncbi.nlm.nih.gov/compound/18946
